Set: oleandomycin-4615
Species: Homo sapiens
Database: Harmonizome dataset CMAP Signatures of Differentially Expressed Genes for Small Molecules
Set type: small molecule perturbation
Association: gene-small molecule associations by differential expression of gene following small molecule perturbation
Measurement: gene expression by microarray

Increased expression (97):
RET SYCP2 TRAPPC13 ANKRD6 CEACAM5 WT1 MCF2L SENP3 PLXNC1 LCAT VAX2 SCN10A PAX2 RALGAPA1 EFS CDK13 ZNF688 EYA4 IFNA14 RHO NEAT1 NF1 TAT SPACA9 RGS1
PHLDB1 CHN2 CALCRL TRMO TSSK2 HTR1B TAOK2 TESPA1 SPX IFT38 FLJ11292 PTGER3 PDE4DIP ARHGAP26 NOL10 SCD FAABTP BATF3 NAB2 ZNF675 EPB42 HRG CNGB1 H4C6 DST
DDN CFAP45 P2RY1 TRAC PDE4C PSCA SYNPO2L NR1I2 ITM2A CD1C BEX1 PACC1 TP53I11 FLT3LG CSPG4 SPPL2B NME8 CHGA SULF1 PATZ1 RAI2 ACSM3 N4BP2L1 TAAR5 RARRES1
CLEC4A ASCL1 AKR1C2 PCYT1B TBX2 SPI1 OSGIN2 CDHR5 DOP1B GPR65 RIC3 WNT8B HMGN5 EZH1 SMPD2 ZNF549 HNRNPDL MMP24 VGF ZZEF1 LOXL3 LRCH1

Decreased expression (96):
- ABHD17B (abhydrolase domain containing 17B, depalmitoylase)
- ABL2 (ABL proto-oncogene 2, non-receptor tyrosine kinase)
- ACKR3 (atypical chemokine receptor 3)
- ADGRB2 (adhesion G protein-coupled receptor B2)
- ALKBH4 (alkB homolog 4, lysine demethylase)
- ANKRD36 (ankyrin repeat domain 36)
- ARID3B (AT-rich interaction domain 3B)
- ASTN1 (astrotactin 1)
- ATP8B1 (ATPase phospholipid transporting 8B1)
- ATXN2 (ataxin 2)
- BCAS3 (BCAS3 microtubule associated cell migration factor)
- BTF3P12 (basic transcription factor 3 pseudogene 12)
- CA5BP1 (carbonic anhydrase 5B pseudogene 1)
- CD79A (CD79a molecule)
- CEP112 (centrosomal protein 112)
- CHMP7 (charged multivesicular body protein 7)
- CHST8 (carbohydrate sulfotransferase 8)
- CLUHP3 (CLUH pseudogene 3)
- CNR2 (cannabinoid receptor 2)
- CPAP (centrosome assembly and centriole elongation protein)
- DNAL4 (dynein axonemal light chain 4)
- DTX2 (deltex E3 ubiquitin ligase 2)
- FBXW7 (F-box and WD repeat domain containing 7)
- FLJ21369
- FOXRED2 (FAD dependent oxidoreductase domain containing 2)
- GNA13 (G protein subunit alpha 13)
- GRWD1 (glutamate rich WD repeat containing 1)
- GUF1 (GTP binding elongation factor GUF1)
- H2AC16 (H2A clustered histone 16)
- H3C2 (H3 clustered histone 2)
- H3C8 (H3 clustered histone 8)
- HAMP (hepcidin antimicrobial peptide)
- ICOS (inducible T cell costimulator)
- IFT140 (intraflagellar transport 140)
- IFT54 (intraflagellar transport 54)
- IQSEC2 (IQ motif and Sec7 domain ArfGEF 2)
- IREB2 (iron responsive element binding protein 2)
- KCNMB3 (potassium calcium-activated channel subfamily M regulatory beta subunit 3)
- KDM5C (lysine demethylase 5C)
- KDM7A (lysine demethylase 7A)
- KIAA0319L (KIAA0319 like)
- LIG4 (DNA ligase 4)
- LINC00597 (long independently transcribed non-coding RNA 597)
- LMCD1 (LIM and cysteine rich domains 1)
- MACROD1 (mono-ADP ribosylhydrolase 1)
- MAGEA6 (MAGE family member A6)
- MAPK12 (mitogen-activated protein kinase 12)
- MBTPS2 (membrane bound transcription factor peptidase, site 2)
- ME3 (malic enzyme 3)
- MFSD11 (major facilitator superfamily domain containing 11)
- MFSD12 (major facilitator superfamily domain containing 12)
- MOCS3 (molybdenum cofactor synthesis 3)
- MOXD1 (monooxygenase DBH like 1)
- MTSS2 (MTSS I-BAR domain containing 2)
- NCS1 (neuronal calcium sensor 1)
- NDE1 (nudE neurodevelopment protein 1)
- NDRG4 (NDRG family member 4)
- NPFFR1 (neuropeptide FF receptor 1)
- NR1H4 (nuclear receptor subfamily 1 group H member 4)
- NT5M (5',3'-nucleotidase, mitochondrial)
- NTF3 (neurotrophin 3)
- OLFM4 (olfactomedin 4)
- PCSK7 (proprotein convertase subtilisin/kexin type 7)
- PEX26 (peroxisomal biogenesis factor 26)
- PHC1 (polyhomeotic homolog 1)
- PIM2 (Pim-2 proto-oncogene, serine/threonine kinase)
- PLA2G15 (phospholipase A2 group XV)
- PLCD1 (phospholipase C delta 1)
- PLD2 (phospholipase D2)
- POLH (DNA polymerase eta)
- PPP4R3B (protein phosphatase 4 regulatory subunit 3B)
- PROSER1 (proline and serine rich 1)
- PTGER2 (prostaglandin E receptor 2)
- PTPN13 (protein tyrosine phosphatase non-receptor type 13)
- RAC3 (Rac family small GTPase 3)
- RIMBP2 (RIMS binding protein 2)
- RNF146 (ring finger protein 146)
- RNF25 (ring finger protein 25)
- RWDD2A (RWD domain containing 2A)
- SERPINH1 (serpin family H member 1)
- SH3BGR (SH3 domain binding glutamate rich protein)
- SH3TC2 (SH3 domain and tetratricopeptide repeats 2)
- SLC39A7 (solute carrier family 39 member 7)
- STARD5 (StAR related lipid transfer domain containing 5)
- TAF15 (TATA-box binding protein associated factor 15)
- TGFBI (transforming growth factor beta induced)
- TMEM242 (transmembrane protein 242)
- TTLL7 (tubulin tyrosine ligase like 7)
- YEATS4 (YEATS domain containing 4)
- YY2 (YY2 transcription factor)
- ZNF205 (zinc finger protein 205)
- ZNF215 (zinc finger protein 215)
- ZNF37BP (zinc finger protein 37B, pseudogene)
- ZNF606 (zinc finger protein 606)
- ZNF711 (ZFX family zinc finger ZNF711)
- ZSCAN2 (zinc finger and SCAN domain containing 2)
